Organism: Rattus norvegicus
Source: Enrichr library TG GATES 2020
Set type: genes differentially expressed in rat or human cells and tissues after a compound
Resource: https://toxico.nibiohn.go.jp/english/

Genes (101):
- Acp3 (acid phosphatase 3)
- App (amyloid beta precursor protein)
- Prtg (protogenin)
- Ctse (cathepsin E)
- Mt2 (metallothionein 2)
- Slco1a6 (solute carrier organic anion transporter family, member 1a6)
- Ephx1 (epoxide hydrolase 1)
- Adgrg2 (adhesion G protein-coupled receptor G2)
- Crot (carnitine O-octanoyltransferase)
- Cstpp1 (centriolar satellite-associated tubulin polyglutamylase complex regulator 1)
- Ccl5 (C-C motif chemokine ligand 5)
- Mterf2 (mitochondrial transcription termination factor 2)
- Thrsp (thyroid hormone responsive)
- Zdhhc2 (zDHHC palmitoyltransferase 2)
- Crem (cAMP responsive element modulator)
- Fmo5 (flavin containing dimethylaniline monoxygenase 5)
- Stac3 (SH3 and cysteine rich domain 3)
- Pter (phosphotriesterase related)
- Olr59 (olfactory receptor 59)
- Ugt2a1 (UDP glucuronosyltransferase family 2 member A1)
- Tusc3 (tumor suppressor candidate 3)
- Clec9a (C-type lectin domain containing 9A)
- Ugt2b34l1 (UDP glucuronosyltransferase 2 family, polypeptide B34 like 1)
- Gcsam (germinal center-associated, signaling and motility)
- Cyp2j4 (cytochrome P450, family 2, subfamily j, polypeptide 4)
- Aig1 (androgen-induced 1)
- Mmd2 (monocyte to macrophage differentiation-associated 2)
- Atp13a5 (ATPase 13A5)
- Crat (carnitine O-acetyltransferase)
- LOC134484068 (testis-specific gene A8 protein-like)
- Lox (lysyl oxidase)
- Aldh1b1 (aldehyde dehydrogenase 1 family, member B1)
- Aldh1a1 (aldehyde dehydrogenase 1 family, member A1)
- Inhba (inhibin subunit beta A)
- Apoa4 (apolipoprotein A4)
- Sds (serine dehydratase)
- Elapor1 (endosome-lysosome associated apoptosis and autophagy regulator 1)
- Sectm1b (secreted and transmembrane 1B)
- Ugt2b1 (UDP glucuronosyltransferase 2 family, polypeptide B1)
- Mbp (myelin basic protein)
- Galc (galactosylceramidase)
- Psma7 (proteasome 20S subunit alpha 7)
- Ech1 (enoyl-CoA hydratase 1)
- Duoxa1 (dual oxidase maturation factor 1)
- Pklr (pyruvate kinase L/R)
- Vnn1 (vanin 1)
- Fpgt (fucose-1-phosphate guanylyltransferase)
- Tkfc (triokinase and FMN cyclase)
- Mtmr7 (myotubularin related protein 7)
- RGD1559600 (RGD1559600)
- Acsl5 (acyl-CoA synthetase long-chain family member 5)
- Reep6 (receptor accessory protein 6)
- Acsm2 (acyl-CoA synthetase medium-chain family member 2)
- Cited2 (Cbp/p300 interacting transactivator with ED-rich tail 2)
- Cd74 (CD74 molecule)
- Neu2 (neuraminidase 2)
- Gzma (granzyme A)
- Scd (stearoyl-CoA desaturase)
- Pla2g2a (phospholipase A2 group IIA)
- Igf2bp3 (insulin-like growth factor 2 mRNA binding protein 3)
- Atrx (ATRX, chromatin remodeler)
- Tsc22d1 (TSC22 domain family, member 1)
- Fabp5 (fatty acid binding protein 5)
- Rcan2 (regulator of calcineurin 2)
- Plpp7 (phospholipid phosphatase 7 (inactive))
- Mpzl2 (myelin protein zero-like 2)
- Adh4 (alcohol dehydrogenase 4 (class II), pi polypeptide)
- Cdh17 (cadherin 17)
- Slc4a4 (solute carrier family 4 member 4)
- Ugt2b7 (UDP glucuronosyltransferase family 2 member B7)
- Adgrv1 (adhesion G protein-coupled receptor V1)
- Acmsd (aminocarboxymuconate semialdehyde decarboxylase)
- Lancl1 (LanC like glutathione S-transferase 1)
- Il1b (interleukin 1 beta)
- Aldh1a7 (aldehyde dehydrogenase family 1, subfamily A7)
- Snx10 (sorting nexin 10)
- Pcnx4 (pecanex 4)
- Gsta4 (glutathione S-transferase alpha 4)
- Gstm2 (glutathione S-transferase mu 2)
- Cpt2 (carnitine palmitoyltransferase 2)
- Manba (mannosidase beta)
- Glyatl2 (glycine-N-acyltransferase-like 2)
- Rab30 (RAB30, member RAS oncogene family)
- Acot2 (acyl-CoA thioesterase 2)
- Pelo (pelota mRNA surveillance and ribosome rescue factor)
- Epcam (epithelial cell adhesion molecule)
- Slco1a4 (solute carrier organic anion transporter family, member 1a4)
- Decr1 (2,4-dienoyl-CoA reductase 1)
- Noct (nocturnin)
- Slc25a48 (solute carrier family 25, member 48)
- Cyp26a1 (cytochrome P450, family 26, subfamily a, polypeptide 1)
- Hsdl2 (hydroxysteroid dehydrogenase like 2)
- Slc6a6 (solute carrier family 6 member 6)
- Wee1 (WEE1 G2 checkpoint kinase)
- Exosc3 (exosome component 3)
- Eci1 (enoyl-CoA delta isomerase 1)
- RT1-Da (RT1 class II, locus Da)
- Pex11a (peroxisomal biogenesis factor 11 alpha)
- Sult2b1 (sulfotransferase family 2B member 1)
- Serpina7 (serpin family A member 7)
- Gsta3 (glutathione S-transferase alpha 3)

Gene list: 7d DZP
